Gene set: Pyridoxine_NCI-H2030
Species: Homo sapiens
Database: Harmonizome dataset Tahoe Therapeutics Tahoe 100M Perturbation Atlas
Description: Pyridoxine perturbation in NCI-H2030 cell line (Tahoe Therapeutics)
Set type: drug perturbation
Association: gene-drug perturbation associations by differential expression of gene following drug perturbation
Measurement: gene expression by RNA-seq

Increased expression (100):
AKAP12 GAPDH TM4SF1 ERRFI1 PLOD2 DYNC1H1 ELL2 AHNAK ASPH SPTBN1 TRIO FMNL2 NCEH1 STAT3 ACTG1 PPP3CA SAMD4A CRIM1 VMP1 GLG1 EXT1 CMIP ENO1 CTNNA1 SNX14
CXCL8 NEDD4L AP2B1 RPL4 NPM1 MARK3 CAVIN1 LPP HNRNPA2B1 ETS1 IER3 FAM107B GPRC5A FLNB P4HB TPM3 RPS8 NAP1L1 RICTOR TPT1 KLF6 RPL19 HSPA5 GBE1 KIF5B
HSPA8 NIPBL CFDP1 PGK1 CYTH1 PDE8A RPS3 RPS2 KDM3A ITGA6 HNRNPH1 SRP54 PPFIBP1 YWHAZ P4HA1 NEDD4 FGD6 USP53 PTPRJ UBR5 CSNK1A1 BNIP3L ITCH CALM2 UBASH3B
TAF15 DYNC1LI2 TASOR2 PJA2 ITGB1 CLTC ATP11A APP SPAG9 NDRG1 SLC38A2 RPS12 MGAT5 PPP6R3 CFLAR ANXA2 LAMC2 RASSF8 TERF2IP BLTP2 ARPC2 OGA PRKCE TENT2 RAI1

Decreased expression (100):
- MT2A (metallothionein 2A)
- ROBO2 (roundabout guidance receptor 2)
- IGF2 (insulin like growth factor 2)
- TMSB10 (thymosin beta 10)
- THSD4 (thrombospondin type 1 domain containing 4)
- FTH1 (ferritin heavy chain 1)
- VIM (vimentin)
- GRAMD1B (GRAM domain containing 1B)
- PITPNC1 (phosphatidylinositol transfer protein cytoplasmic 1)
- POTEF (POTE ankyrin domain family member F)
- BICC1 (BicC family RNA binding protein 1)
- PDE4D (phosphodiesterase 4D)
- SVIL (supervillin)
- IGFBP3 (insulin like growth factor binding protein 3)
- SHANK2 (SH3 and multiple ankyrin repeat domains 2)
- S100A6 (S100 calcium binding protein A6)
- OSMR (oncostatin M receptor)
- BABAM2 (BRISC and BRCA1 A complex member 2)
- RAD51B (RAD51 paralog B)
- PM20D1 (peptidase M20 domain containing 1)
- IGFBP4 (insulin like growth factor binding protein 4)
- EGR1 (early growth response 1)
- HDAC9 (histone deacetylase 9)
- NQO1 (NAD(P)H quinone dehydrogenase 1)
- DST (dystonin)
- NEGR1 (neuronal growth regulator 1)
- NTN4 (netrin 4)
- TTC28 (tetratricopeptide repeat domain 28)
- MKLN1 (muskelin 1)
- FGB (fibrinogen beta chain)
- MSRB3 (methionine sulfoxide reductase B3)
- MAP1B (microtubule associated protein 1B)
- EEF2 (eukaryotic translation elongation factor 2)
- TPM1 (tropomyosin 1)
- LAMB1 (laminin subunit beta 1)
- RNF213 (ring finger protein 213)
- PCBP2 (poly(rC) binding protein 2)
- NAALADL2 (N-acetylated alpha-linked acidic dipeptidase like 2)
- SYNE2 (spectrin repeat containing nuclear envelope protein 2)
- SCD (stearoyl-CoA desaturase)
- FNDC3B (fibronectin type III domain containing 3B)
- EFNA5 (ephrin A5)
- CSGALNACT1 (chondroitin sulfate N-acetylgalactosaminyltransferase 1)
- ABCC3 (ATP binding cassette subfamily C member 3)
- NRG1 (neuregulin 1)
- MYADM (myeloid associated differentiation marker)
- EDIL3 (EGF like and discoidin domains 3)
- ATP5F1B (ATP synthase F1 subunit beta)
- RAB7A (RAB7A, member RAS oncogene family)
- TRAPPC9 (trafficking protein particle complex subunit 9)
- ASH1L (ASH1 like histone lysine methyltransferase)
- CUX1 (cut like homeobox 1)
- HMGCS1 (3-hydroxy-3-methylglutaryl-CoA synthase 1)
- PCED1B (PC-esterase domain containing 1B)
- CYP1B1 (cytochrome P450 family 1 subfamily B member 1)
- HMGA1 (high mobility group AT-hook 1)
- GLIS3 (GLIS family zinc finger 3)
- PFN1 (profilin 1)
- MTHFD2L (methylenetetrahydrofolate dehydrogenase (NADP+ dependent) 2 like)
- LAMA5 (laminin subunit alpha 5)
- TFPI2 (tissue factor pathway inhibitor 2)
- ZBTB20 (zinc finger and BTB domain containing 20)
- PDE10A (phosphodiesterase 10A)
- DENND4A (DENN domain containing 4A)
- CCL5 (C-C motif chemokine ligand 5)
- WWOX (WW domain containing oxidoreductase)
- IGFBP1 (insulin like growth factor binding protein 1)
- MCL1 (MCL1 apoptosis regulator, BCL2 family member)
- HNRNPC (heterogeneous nuclear ribonucleoprotein C)
- SLC7A11 (solute carrier family 7 member 11)
- WDR43 (WD repeat domain 43)
- SRSF3 (serine and arginine rich splicing factor 3)
- EHBP1 (EH domain binding protein 1)
- MAML3 (mastermind like transcriptional coactivator 3)
- EIF5 (eukaryotic translation initiation factor 5)
- SOX4 (SRY-box transcription factor 4)
- TMEM131 (transmembrane protein 131)
- DOCK4 (dedicator of cytokinesis 4)
- BICD1 (BICD cargo adaptor 1)
- STAU2 (staufen double-stranded RNA binding protein 2)
- LRP10 (LDL receptor related protein 10)
- CITED2 (Cbp/p300 interacting transactivator with ED-rich tail 2)
- PATJ (PATJ crumbs cell polarity complex component)
- KCMF1 (potassium channel modulatory factor 1)
- MCTP1 (multiple C2 and transmembrane domain containing 1)
- CCDC88A (coiled-coil and HOOK domain protein 88A)
- CCNL1 (cyclin L1)
- ASAP1 (ArfGAP with SH3 domain, ankyrin repeat and PH domain 1)
- FTL (ferritin light chain)
- ANTXR1 (ANTXR cell adhesion molecule 1)
- LOC102724023 (glutamine amidotransferase class 1 domain containing 3B)
- THSD7A (thrombospondin type 1 domain containing 7A)
- FOXP1 (forkhead box P1)
- ZNF609 (zinc finger protein 609)
- ZFHX3 (zinc finger homeobox 3)
- SREK1 (splicing regulatory glutamic acid and lysine rich protein 1)
- EXOC4 (exocyst complex component 4)
- CYB5R3 (cytochrome b5 reductase 3)
- CAMK1D (calcium/calmodulin dependent protein kinase ID)
- COL4A5 (collagen type IV alpha 5 chain)
